CPD002 MCF7 6H-racecadotril-10.0
Homo sapiens, Enrichr library LINCS L1000 Chem Pert

Set type: genes differentially expressed after treatment with a drug or compound
Resource: https://clue.io/

Up-regulated or higher (52):
AAGAB, ABCC8, ADRA1A, ADRA2A, APOA1, ARHGAP32, ATF7IP, ATN1, ATP6V0C, B4GALT7, BEGAIN, BET1, BLTP2, CLPTM1, CNPPD1, CTRB2, CTSS, CTSZ, CXCR5, DOCK6, EXT1, FAM234B, FASTKD5, GYG2, IGHMBP2,
IL17RB, IL27RA, ITGA2B, ITGB1BP1, ITIH3, KLHL27, L1CAM, LOX, MAP2K2, MBNL1, MVB12B, NCR3, NEMP1, NR2E3, PNLIPRP2, PRDX2, PVALB, PVR, TBC1D1, TCTA, TMEM50A, ZNF783, ZNF79, ZNF83, ZNHIT2,
ZNHIT3, ZNHIT6

Down-regulated or lower (48):
LINC01565, DRD1, DDR2, IL17RC, MBNL2, FKBP4, EP300, ANKRD12, ARHGAP25, CREB1, DHRS12, ITCH, ATP2B2, HPCAL4, ERBB2, CD55, MIR9-1HG, DYRK1B, CD81, COPZ1, ASMT, CHCHD7, CD7, ARTN, CASKIN2,
HMOX1, BABAM2, CALM1, ACAA2, CAPRIN2, AFF1, DNAJC16, TBC1D31, RASGRF1, GRN, CAPNS1, COPZ2, H2AC11, GJB3, PPIG, PLXNA1, CLN3, COLGALT2, AGXT, DUSP1, ERG, RFPL2, DTNB
